# CPC015 HEPG2 6H-vincristine sulfate-10.0

Organism: Homo sapiens
Source: Enrichr library LINCS L1000 Chem Pert
Set type: genes differentially expressed after treatment with a drug or compound
Resource: https://clue.io/

Up-regulated or higher (84):
- CDC14B (cell division cycle 14B)
- PDHX (pyruvate dehydrogenase complex component X)
- MTERF3 (mitochondrial transcription termination factor 3)
- ATP2B1 (ATPase plasma membrane Ca2+ transporting 1)
- MIR9-1HG (MIR9-1 host gene)
- DNAH6 (dynein axonemal heavy chain 6)
- CORO1A (coronin 1A)
- ARRB2 (arrestin beta 2)
- SLC30A10 (solute carrier family 30 member 10)
- CITED2 (Cbp/p300 interacting transactivator with ED-rich tail 2)
- KIF5C (kinesin family member 5C)
- ZNHIT6 (zinc finger HIT-type containing 6)
- ZYX (zyxin)
- BATF (basic leucine zipper ATF-like transcription factor)
- CCL18 (C-C motif chemokine ligand 18)
- ASIC2 (acid sensing ion channel subunit 2)
- EIF5B (eukaryotic translation initiation factor 5B)
- ANGPTL2 (angiopoietin like 2)
- ZNF783 (zinc finger protein 783)
- CDC40 (cell division cycle 40)
- PRCP (prolylcarboxypeptidase)
- KNOP1 (lysine rich nucleolar protein 1)
- LAMP5 (lysosome associated membrane protein 5)
- NRAS (NRAS proto-oncogene, GTPase)
- CAPN9 (calpain 9)
- CACNB1 (calcium voltage-gated channel auxiliary subunit beta 1)
- CAPN10 (calpain 10)
- HLF (HLF transcription factor, PAR bZIP family member)
- C2 (complement C2)
- RAC2 (Rac family small GTPase 2)
- HEBP1 (heme binding protein 1)
- CCDC59 (coiled-coil domain containing 59)
- C11orf71 (chromosome 11 open reading frame 71)
- BCLAF1 (BCL2 associated transcription factor 1)
- NOX4 (NADPH oxidase 4)
- ZNF79 (zinc finger protein 79)
- ATP11A (ATPase phospholipid transporting 11A)
- CREB1 (cAMP responsive element binding protein 1)
- BHLHE40 (basic helix-loop-helix family member e40)
- FGF5 (fibroblast growth factor 5)
- GTSE1 (G2 and S-phase expressed 1)
- NUSAP1 (nucleolar and spindle associated protein 1)
- DSG2 (desmoglein 2)
- SPAG7 (sperm associated antigen 7)
- CTBS (chitobiase)
- HLTF (helicase like transcription factor)
- ZSCAN16 (zinc finger and SCAN domain containing 16)
- BAHCC1 (BAH domain and coiled-coil containing 1)
- ARPC2 (actin related protein 2/3 complex subunit 2)
- DNPH1 (2'-deoxynucleoside 5'-phosphate N-hydrolase 1)
- HAGH (hydroxyacylglutathione hydrolase)
- HNF4A (hepatocyte nuclear factor 4 alpha)
- IL13RA1 (interleukin 13 receptor subunit alpha 1)
- ZZEF1 (zinc finger ZZ-type and EF-hand domain containing 1)
- COPZ2 (coat protein complex I subunit zeta 2)
- SLC5A6 (solute carrier family 5 member 6)
- SH3BP5 (SH3 domain binding protein 5)
- ELOVL6 (ELOVL fatty acid elongase 6)
- ACTG1 (actin gamma 1)
- SUB1 (SUB1 regulator of transcription)
- SLC38A6 (solute carrier family 38 member 6)
- SPDL1 (spindle apparatus coiled-coil protein 1)
- EHMT1 (euchromatic histone lysine methyltransferase 1)
- CCR9 (C-C motif chemokine receptor 9)
- JPT2 (Jupiter microtubule associated homolog 2)
- IKBKE (inhibitor of nuclear factor kappa B kinase subunit epsilon)
- RIMS2 (regulating synaptic membrane exocytosis 2)
- NABP1 (nucleic acid binding protein 1)
- ZNHIT3 (zinc finger HIT-type containing 3)
- AK2 (adenylate kinase 2)
- ZNHIT2 (zinc finger HIT-type containing 2)
- ZSCAN12 (zinc finger and SCAN domain containing 12)
- NUDT7 (nudix hydrolase 7)
- PPIL2 (peptidylprolyl isomerase like 2)
- PLEKHH3 (pleckstrin homology, MyTH4 and FERM domain containing H3)
- CALU (calumenin)
- ESRRA (estrogen related receptor alpha)
- DKK3 (dickkopf Wnt signaling pathway inhibitor 3)
- CCL5 (C-C motif chemokine ligand 5)
- F11R (F11 receptor)
- CHD8 (chromodomain helicase DNA binding protein 8)
- KIAA0753 (KIAA0753)
- DPY19L2P2 (DPY19L2 pseudogene 2)
- ZNF787 (zinc finger protein 787)

Down-regulated or lower (57):
ABR ALX3 ARHGAP12 ARHGAP19 ARHGAP26 ARL6IP4 ATP9B AURKA BBIP1 BRD3OS BTF3P11 CA4 CYP1A2 CYP2R1 DHX38 DLGAP1 DNAH17 DOCK9 DPT EID1 FRK FZR1 GAP43 GNB1 GREM1
GUF1 GZMK HDAC6 ICAM3 IGF2R IGFALS IL12A IL16 INF2 ING1 IREB2 ISL1 ITFG1 KAZN KLK13 LHX1 NPAS2 NRF1 PDE4DIP PHC1 PPP1CA PRB1 PSMD10 QPCT STAT3
TAF6 TAPBPL TEAD3 TIMM9 TM4SF1 TMEM97 ZBTB24
